Organism: Rattus norvegicus
Source: Enrichr library Drug Perturbations from GEO
Set type: genes differentially expressed after treatment with a drug or compound
Resource: http://www.ncbi.nlm.nih.gov/geo/

Up-regulated or higher (394):
Lsr, Psmd2, Sec61g, Tkt, Fam3d, Pcna, Reg3g, Aco2, Glud1, Fuca1, Ndufs5, Atp1a1, Cmpk1, Ptma, Wdr1, Ppib, Ech1, Tm4sf20, Atp6ap1, Hmgb2, Rpl18, Pfn1, Rpl36a, Elob, Cdh1,
Stk25, Cox7a2, Ist1, Cd164, Itgb1, Gnb1, Fabp1, Thbs4, Idh2, Etfb, Gramd2b, Abhd17c, Atp2a3, Atp5mk, Pxylp1, Tmem98, Hnrnpl, Gpr15lg, Itgb4, Lrp10, Gda, Rps15, Mep1b, Trim2, Dazap2,
Pdia3, Rpl18a, Stard10, P4hb, Ppia, Aldh2, Retsat, Fau, Qars1, Suclg2, Nedd4, Vdac1, Hnrnpa0, Kpna2, Ids, Uba1, Pdia6, Rpl38, Stat3, Dbi, Bsg, Prdx6, Anapc5, Aldh3a2, C1h19orf33,
Uqcrq, Timm13, Acads, Galnt6, Mgst3, Slc51a, Mvp, Spint2, Ndufv1, Eef2, Atp8b1, Gpx2, Acadm, Rpl10, S100g, Hadh, Ly6al, Cdca3, Btf3, Aqp8, Capns1, Aoc1, Higd1a, Eef1g, Inava,
Plpp2, Rpl41, Eif4a1, Fh, Psmc2, Ndufs7, Rpl35, Tmt1a, Prr15l, Timm23, Hmgcs2, Ctnna1, Gnas, Sh3bgrl2, Klf5, Selenom, Tmbim6, Eef1a1, Pla2g2a, Sumo3, Gstp1, LOC100362049, Cisd1, Gucy2c, Dmbt1,
Pkm, Elf3, Nr1h4, Adipor1, Tmem54, Bcas1, Ywhaz, Ap2m1, Rpl4, Cap1, Rps27a, Sod1, Rpl19, Lpo, Anxa8, Aprt, Mki67, Sh3bgrl, Arpc1a, Cox6b1, Eif5a, Mall, Hsp90b1, App, Ndufv2,
Rps3, Tmem258, Fxyd3, Ybx1, Tcp1, Pycard, Ybx3, Atp5f1b, Pcbp2, Hsd17b10, Rpn1, Srsf5, Filip1l, Spmip11, Uba52, Scgb1a1, Rps2-ps42, Stmn1, Cyp4f1, Mt1a, Eef1a1l2, Esrp1, Ddost, Arf4, Nop53,
Cat, Rps16, Rpl6, Uap1, Rps2, Ucp2, Hsd3b2, Rad21, Coq6, Tpi1, Rpl27, Cdhr2, Rps6, Acadl, Ahnak, Tm9sf2, Eno3, Slc25a10, LOC100360491, Ctsb, Cldn7, Tm9sf1, Tmt1b, Fcgbp, Uqcrfs1,
Akr1b15, Slc35c1, Cox6a1, Comt, Minpp1, Dlst, Ahcy, Slc37a1, Rps19, Aldoa, Bltp2, Hmgn2, Tpmt, Atp5f1a, Gfus, Slc44a4, Tmem176b, Ihh, Tspan8, Ca2, Rplp0, Krt18, Prdx1, Arpc1b, Eif4g2,
Rps9, Ptgr1, Kdelr1, Tmsb4x, H3f3b, Ccni, Ndufb4, H1f0, Ckb, Txnip, Tspan3, Taldo1, Slc12a2, C1qbp, Selenbp1, Rpl37, Ugt1a7c, Gpi, Mal2, Mpp1, Saal1, Entpd5, B3galt5, Copa, Aqp3,
Rab2a, Cpt1a, Rpl11, Nucleolin, Mrpl9, Cox6c, Hgfac, Slc9a3, Hsd17b11, Lasp1, Chchd2, Xbp1, Gapdh, Pabpc1, Eif3d, Anxa11, Cldn15, Lamp2, Pgrmc1, Sdha, Akr1c8, Cox8a, Slc16a1, Gne, Rpl28,
Ca1, Rplp1, Pygb, Cd151, Cd81, Hsd17b2, Vcp, Zg16, Uqcr11, Coro1b, Cdx2, Agr2, Hnrnpab, Abcd3, Nans, Emp1, H2az1, Esd, Slc38a10, LOC100363987, Ndufb7, Rps10, Atp6v0d1, Mpst, Plac8,
Slc25a24, Acsf2, Cfl1, Cotl1, Hspd1, Cd2ap, Rps26, Adh5, Slc50a1, Abcc3, Lgals4, Ndufs2, S100a11, Hmgb1-ps33, Ywhae, LOC100360507, Rbm3, Hadhb, Pls1, Fam120a, Calm1, Rnf10, Kdelr2, Tmigd1, Rab10,
Set, Rpl13a, Syne2, Morf4l2, Ccnd1, Thap4, Fam3b, Tpt1, Rpl10a, Akr7a3, Hnrnpu, Irf2bp2, Ifitm2, Aldh9a1, Cnbp, Uqcrc1, Snrpd2, Spink4, Rps20, Ywhah, Cd9, Rpn2, Tubb5, Ckmt1, Hk2,
Muc13, St6galnac6, Psmb3, Rpl23a, Ifngr1, Hsp90ab1, Coa3, Pgap4, S100a6, Degs2, Tomm7, Ssr4, Sval1, Ethe1, S100a16, Brcc3, Acaa2, Cox5b, Psap, Arpc4, Tgoln2, Guca2a, Tmem59, Adtrp, Atp5me,
Rack1, Rps17, Cd63, Atp1b1, M6pr, Atp5mc3, Rps8, Fam234a, Rps28, Cd24, Tuba1c, Snrpc, Prelid1, LOC100363838, Rpl7a, Ginm1, Slc39a7, Clca4, Phgr1

Down-regulated or lower (206):
Herpud1, Larp4b, Ube2d3, Sub1, Ccnd2, St14, Pla2g10, Insig1, Sdcbp, Ndufb9, Cwh43, mt-Nd1, Rpl30, LOC100910573, Epcam, Rpl22, Areg, Fhl1, Krt8, Prr13, Cycs, Fos, Nfat5, Ripk4, Coxfa4l3,
Atp5mg, Rab14, Sgk1, Eef1b2, Tes, Cldn3, Kras, Rpl27a, Gpr108, Sat1, Atp5pb, Tob1, Zfp36l1, Cry1, Clrn3, Muc17, Ctnnb1, Bmp2, Ndufb2, mt-Co1, Plekhh1, Cipc, Slc25a5, Mat2a, Clca1,
Map3k12, Rab1a, Ccng2, Dync1li1, Tgm3, LOC100912446, Ivns1abp, Rsrp1, Micos10, Ndufa1, Rhpn2, Atp2b1, Pdp1, Rpl31, Srrm2, Pmp22, Palld, Atp12a, Eps8l3, Plek2, Skp1, Rps3a, Ran, Calml4, Uqcrc2,
Trak1, Chmp5, Krt20, Atp6v1d, Rpl34, Pgam1, Sec62, Srp14, Socs6, Fxyd4, Dedd, Cutal, Ppm1j, B2m, Trit1, LOC257642, Pgpep1, Rpl37a-ps12, Cldn4, Pigr, Ndufc1, Vcl, Mep1a, Sult1b1, Mcl1,
Rbm5, Anxa2, Sypl1, Rps12, mt-Cytb, mt-Nd2, Litaf, Cox4i1, Msmo1, Hspa5, Dusp6, Amd1, Sppl2a, Calm2, Cd59b, Rps4x, Clic1, Rps14, Ms4a8, Tagln2, Mrfap1, Slc35f5, Rps29, Vasp, Tcim,
Btnl8, Hnf4a, Lgals3, HBA1, Myl12a, Rab5if, Rpl26, Stk17b, Btg1, Pdcd10, Mycbp2, Cyp3a9, Dynll1, Mpc1, Oxct1, Krt19, Glrx, Klf4, Rpl12, Ezr, Anxa1, Cept1, Tsc22d2, Clk1, Rnase4,
Ubb, Rtraf, Ppp1cc, Tmem45b, mt-Nd3, Gprc5a, Egr1, Rpl21, Ldaf1, Pck1, Rps24, Anks4b, Hmgcs1, Rpl17, Sf3b1, Tppp, Npas2, Scd, Actr2, Cox7a1, Tspan1, Tff3, Eif1, Ttc39a, Rbbp4,
Usp33, Fth1, Cyp51, Crym, Ndufs6, Lypd8, Ddx5, Errfi1, Ldha, Txn1, Plaat3, Erbin, Blnk, Ets2, Muc2, Dennd4c, Rpl5, Rps21, Oasl, Gpx1, Hpgd, Actn4, Dsg2, S100a10, Prom1,
Tubb2a, Rpl29, Tppp3, Slc26a3, Rhou, Scpep1

Gene set: quercetin 5280343 rat GSE7479 sample 3409
Study: GSE7479
